Organism: Homo sapiens
Source: Enrichr library LINCS L1000 Chem Pert
Set type: genes differentially expressed after treatment with a drug or compound
Resource: https://clue.io/

Up-regulated or higher (51):
- GYS1 (glycogen synthase 1)
- AOX1 (aldehyde oxidase 1)
- TAX1BP1 (Tax1 binding protein 1)
- CD47 (CD47 molecule)
- CLCN7 (Cl-/H+ antiporter 7)
- CBFA2T2 (CBFA2/RUNX1 partner transcriptional co-repressor 2)
- CALCRL (calcitonin receptor like receptor)
- DSG2 (desmoglein 2)
- SMAD3 (SMAD family member 3)
- EHD2 (EH domain containing 2)
- ZP2 (zona pellucida glycoprotein 2)
- BATF (basic leucine zipper ATF-like transcription factor)
- CASP6 (caspase 6)
- ZSCAN12 (zinc finger and SCAN domain containing 12)
- POLR1HASP (POLR1H antisense, pseudogene)
- CR2 (complement C3d receptor 2)
- ARHGAP28 (Rho GTPase activating protein 28)
- ZNHIT1 (zinc finger HIT-type containing 1)
- GAPDH (glyceraldehyde-3-phosphate dehydrogenase)
- ZNRF4 (zinc and ring finger 4)
- MARS1 (methionyl-tRNA synthetase 1)
- ATP2B3 (ATPase plasma membrane Ca2+ transporting 3)
- APOE (apolipoprotein E)
- MLN (motilin)
- LSM14A (LSM14A mRNA processing body assembly factor)
- HUNK (hormonally up-regulated Neu-associated kinase)
- NOTCH1 (notch receptor 1)
- ADH5 (alcohol dehydrogenase 5 (class III), chi polypeptide)
- WSB1 (WD repeat and SOCS box containing 1)
- CA12 (carbonic anhydrase 12)
- DBP (D-box binding PAR bZIP transcription factor)
- NAXD (NAD(P)HX dehydratase)
- CDC20 (cell division cycle 20)
- NPHP4 (nephrocystin 4)
- PGAM1 (phosphoglycerate mutase 1)
- IL22RA1 (interleukin 22 receptor subunit alpha 1)
- DUSP22 (dual specificity phosphatase 22)
- ASAP2 (ArfGAP with SH3 domain, ankyrin repeat and PH domain 2)
- ANGEL2 (angel homolog 2)
- BHLHE40 (basic helix-loop-helix family member e40)
- ZRSR2 (zinc finger CCCH-type, RNA binding motif and serine/arginine rich 2)
- CCR9 (C-C motif chemokine receptor 9)
- ZNF839 (zinc finger protein 839)
- INHBE (inhibin subunit beta E)
- ZNF84 (zinc finger protein 84)
- CDS2 (CDP-diacylglycerol synthase 2)
- ABL1 (ABL proto-oncogene 1, non-receptor tyrosine kinase)
- DCAF6 (DDB1 and CUL4 associated factor 6)
- HUS1 (HUS1 checkpoint clamp component)
- CACYBP (calcyclin binding protein)
- BRD3OS (BRD3 opposite strand)

Down-regulated or lower (6):
CDV3, CSPG5, MAOB, MBNL1, PTPRK, SMG7-AS1

Set: CPC018 MCF7 24H-ici-199,441 hydrochloride-10.0
